Gene list: Vismodegib_CHP-212
Species: Homo sapiens
Database: Harmonizome dataset Tahoe Therapeutics Tahoe 100M Perturbation Atlas
Description: Vismodegib perturbation in CHP-212 cell line (Tahoe Therapeutics)
Set type: drug perturbation
Association: gene-drug perturbation associations by differential expression of gene following drug perturbation
Measurement: gene expression by RNA-seq

Increased expression (100):
DDX1 LGR5 TENT5A LPIN1 MDM2 SOS1 CD36 TPST1 REV3L PDE3A ITPRID2 PLEKHA5 ZFC3H1 PSD3 ADGRG6 PPFIBP1 PTPRE SCN9A PTEN SIK2 RUNX1T1 HMBOX1 ENPP2 UTY CDH10
ZMYM2 SRSF1 ARHGEF12 CD46 HELZ PGAP1 TOX ARID5B RAB3GAP2 ADARB1 OGA USP9Y CENPC SYT1 DENND4C RASSF8 DISP1 USPL1 RUNX1 PELI1 PICALM LONRF2 CEP95 RFX7 ANGPT1
SCAF11 RPL4 CHD1 VPS13B GPCPD1 TMF1 KCNK1 AHR MAP1B SLC6A4 PCM1 MLLT10 SENP6 CCNY YEATS2 CSNK1G1 TNKS PRKAR1A KCTD3 BDP1 TENT4A LEMD3 XPO1 DST RAB30
POLR2B ANKRD50 CDH2 WAC RALGAPB PCBP3 LNPK ATP2B1 HAS2 OTUD7B TMTC2 PPP3R1 SLC38A2 NF1 CDC73 ADGRL2 PHKB ARHGEF7 NUP153 AP3B1 UBAP2L FAM120B CAB39 MEIS1 VAPA

Decreased expression (100):
IGF2, LSAMP, VCL, HSP90B1, GAPDH, PTMA, AKAP12, VIM, NRG1, NALF1, EXT1, HSP90AA1, TPM1, RPL19, ACTG1, RPS6, PTPRD, RPLP1, TPT1, BMPR2, COL1A1, TIMP3, MSI2, CPED1, TPM4,
FTL, RPL23, EGR1, B2M, HSPA5, RPL35A, THSD4, HSP90AB1, RPL38, NDRG1, SLIT2, CUX1, SP100, TMSB10, PRKCA, RPS3, RPL34, CENPF, RBMS3, P4HB, HILPDA, KPNB1, FERMT2, RPL37A, NUCKS1,
ZSWIM6, DDIT4, TLE4, LRP1B, NAP1L1, PTPRM, RPS27A, PDIA3, IER3, RACK1, RPS12, BCAS3, P4HA1, TOP2A, BPTF, NPAS2, S100A9, MBNL1, IGFBP3, RPL36, PABPC1, RPL28, EPAS1, SMAD3, RNF213,
RPL26, TRIB2, CNTN4, MYO1E, LIMA1, DNAH14, LDHA, IRF2BP2, RAB7A, CANX, EIF1, FUS, PDLIM5, RAD51B, PALM2AKAP2, ARID4B, CCDC57, SOX4, FMN1, RPS25, RPS8, KDM5B, MCL1, MAPK10, IMMP2L
